Organism: Homo sapiens
Source: Harmonizome dataset LINCS L1000 CMAP Chemical Perturbation Consensus Signatures
Set type: small molecule perturbation
Association: gene-small molecule associations by differential expression of gene following small molecule perturbation
Measurement: gene expression by L1000 assay

Increased expression (2):
RRP8, APBB2

Set: fenoprofen
Propanoic acid in which one of the hydrogens at position 2 is substituted by a 3-phenoxyphenyl group. A non-steroidal anti-inflammatory drug, the dihydrate form of the calcium salt is used for the management of mild to moderate pain and for the relief of pain and inflammation associated with disorders such as arthritis. It is pharmacologically similar to aspirin, but causes less gastrointestinal bleeding. (Chemical Entities of Biological Interest Ontology, CHEBI_5004)
